# LJP006 HA1E 24H-AS-605240-10

Organism: Homo sapiens
Source: Enrichr library LINCS L1000 Chem Pert
Set type: genes differentially expressed after treatment with a drug or compound
Resource: https://clue.io/

Up-regulated or higher (58):
- ABCG1 (ATP binding cassette subfamily G member 1)
- ADIRF (adipogenesis regulatory factor)
- ASNS (asparagine synthetase (glutamine-hydrolyzing))
- ASPN (asporin)
- ASS1 (argininosuccinate synthase 1)
- ATF3 (activating transcription factor 3)
- BAMBI (BMP and activin membrane bound inhibitor)
- CCL18 (C-C motif chemokine ligand 18)
- CD55 (CD55 molecule (Cromer blood group))
- CELF2 (CUGBP Elav-like family member 2)
- CFLAR (CASP8 and FADD like apoptosis regulator)
- CRISPLD2 (cysteine rich secretory protein LCCL domain containing 2)
- DLK1 (delta like non-canonical Notch ligand 1)
- DNAJC6 (DnaJ heat shock protein family (Hsp40) member C6)
- EGF (epidermal growth factor)
- EPCAM (epithelial cell adhesion molecule)
- FXYD3 (FXYD domain containing ion transport regulator 3)
- GATA2 (GATA binding protein 2)
- GPC1 (glypican 1)
- GREM1 (gremlin 1, DAN family BMP antagonist)
- HERC6 (HECT and RLD domain containing E3 ubiquitin protein ligase family member 6)
- ICAM1 (intercellular adhesion molecule 1)
- IFI27 (interferon alpha inducible protein 27)
- IFIH1 (interferon induced with helicase C domain 1)
- IFIT1 (interferon induced protein with tetratricopeptide repeats 1)
- INHBA (inhibin subunit beta A)
- IRF9 (interferon regulatory factor 9)
- ISG15 (ISG15 ubiquitin like modifier)
- ISG20 (interferon stimulated exonuclease gene 20)
- KLF5 (KLF transcription factor 5)
- KRT7 (keratin 7)
- LAMP3 (lysosome associated membrane protein 3)
- LPL (lipoprotein lipase)
- MFAP5 (microfibril associated protein 5)
- MTSS1 (MTSS I-BAR domain containing 1)
- MX1 (MX dynamin like GTPase 1)
- NEDD9 (neural precursor cell expressed, developmentally down-regulated 9)
- NPR3 (natriuretic peptide receptor 3)
- OAS2 (2'-5'-oligoadenylate synthetase 2)
- PALLD (palladin, cytoskeletal associated protein)
- PIR (pirin)
- POSTN (periostin)
- RAB11FIP1 (RAB11 family interacting protein 1)
- S100A7 (S100 calcium binding protein A7)
- S100P (S100 calcium binding protein P)
- SERPING1 (serpin family G member 1)
- SLC31A2 (solute carrier family 31 member 2)
- SLC39A8 (solute carrier family 39 member 8)
- SOD2 (superoxide dismutase 2)
- STAT1 (signal transducer and activator of transcription 1)
- SULF1 (sulfatase 1)
- TCIM (transcriptional and immune response regulator)
- THBS2 (thrombospondin 2)
- TNFSF10 (TNF superfamily member 10)
- TPD52L1 (TPD52 like 1)
- WARS1 (tryptophanyl-tRNA synthetase 1)
- XAF1 (XIAP associated factor 1)
- XK (X-linked Kx blood group antigen, Kell and VPS13A binding protein)

Down-regulated or lower (37):
ARL4C BNIP3 BNIP3L CA9 CAV1 CCND1 CD200 COXFA4L2 DUSP6 EGR1 ENO2 FAM162A FGFR1 FLRT2 GLIPR1 GLRX GNA15 HLA-DPA1 IGFBP2 LAMB1 LPAR6 LYPD1 MXI1 NR2F2 PGAM1
PGK1 PHLDA1 PLOD2 RCBTB2 SFRP1 SPRY1 STC1 TFPI TGFBI TPI1 VEGFA ZNF395
